Transcript Tongues 4-Nqo Ethanol GSE62125 2
Mus musculus, Enrichr library RNAseq Automatic GEO Signatures Mouse

Study: GSE62125
Set type: genes differentially expressed between conditions of a GEO RNA-seq study

Up-regulated or higher (250):
Ppp1r14a, Col22a1, Gm14648, Dgkb, Tyrp1, Trpv1, Cyp2c66, Omd, Grin3b, Hey2, Cry2, Vgll3, AC182748.3, Agbl2, Acox2, Gm8369, Ankrd63, Pagr1b, Hsd17b2, Adgrd1, Trp53inp1, Pappa2, Fer1l4, Or5au1, Cacna1h,
Adcy5, Zfp354c, Gria3, Atoh8, Clec2i, Rnf125, Adamtsl4, Rspo3, Gm5147, Abca6, Katnal2, Sulf2, Clec11a, Glul, Rora, Islr2, Brme1, Pde1a, Gm4691, Gimap6, Ppm1e, Spata31f3, Gm17541, Gm14263, Stard9,
Ednrb, F2r, Fam184b, Hecw2, Pcdhga11, Gm15772, Npy1r, Gimap8, Btnl2, Sbk3, F3, Kirrel1, Tmem132b, Clec10a, Astn1, Alox5, Adgrf5, Pde3a, Zfp583, Cyyr1, Gucy1a1, Ptger4, Idi2, Gbp10, Matcap2,
Shank3, Arnt2, Arx, Zcchc12, Loxl4, Gm43028, Cd7, Slc9b2, Mamdc2, Gm11821, Cacng7, Sdr42e1, Rps8-ps4, Unc93a2, Gm37240, Nkx2-9, Cds2, Tmem200b, Gclc, Spock3, Gm6139, Gm8206, Rimklb, Gm12178, Col8a2,
Cox6b2, Ip6k3, Arrdc3, Tmem273, Aldh1a7, Il11ra2, Nek3, Fcgbpl1, Cebpd, Lin7a, Syne3, Adgrl4, H1f4, Ms4a8a, Efcc1, Lrrc32, Pilrb1, Atosa, Cxcl13, Cldn5, Fhl5, Ikzf2, Ago3, Pcdhga12, Vsig2,
Dpep1, Parvg, Cfap74, Gcnt2, Bmx, Gucy1b1, Cd300lb, Ranbp3l, H1f2, Gimap5, Reck, Slc4a8, Rps2-ps6, Gabrg2, Irx4, Med12l, Ntsr2, Gm43302, P2rx1, She, Gm14044, Slc38a11, Cadm2, Gnal, Syt5,
Abcb1a, Acss3, Gm21985, Kcne4, Gm10268, Hoxd9, Sik1, Cdh9, Slc38a6, Npl, Mucl1, Ptprm, G430049J08Rik, Clec2f, Rnf224, Prex2, Pear1, Eeig2, Gm17040, Lyz1, Gm10291, Zfp708, Gm4804, Pcdhgb6, Ybx2,
Gdf10, Map7d3, Npr3, Gm13204, Trpc4, Sprr3, Nes, Acbd7, Cldn15, Cend1, Adamts1, Gm5436, Mmrn1, Wdr86, Steap4, Slamf1, Stra6, Plxna4, Atp8a1, Btla, Gm15833, Kalrn, Tcf23, Npc1l1, Fxyd2,
Gm10045, Hhipl1, Gm4767, Eng, Col8a1, Gm5239, Scg3, Tfap2b, Txnip, Idi2l, Ppargc1a, Gvin-ps4, Fcna, Gm5270, Gm38393, Angptl4, Bglap2, Rgs5, Wnt10b, Adamts19, Gm14048, Rpl10a-ps2, Lnpep, Agtr1a, Gm13285,
Gm5619, Gjc1, Insyn2b, Gpr17, Sox17, Gm6793, Tmod2, Flt1, Ucp3, Gm7507, Pcdhga3, Polk, Thbs3, Duox2, Chic1, Higd1b, Cidea, Afmid, Gm44845, Zfp85, Rpl10a-ps4, Gvin2, Gm16061, Nhsl2, S1pr1

Down-regulated or lower (250):
Slc7a3, Npc2, Nme4, Gm43802, Pycr2, Rep15, Taf10, Gm12033, Casp1, Ceacam2, Dtnb, Psme2, Col3a1, Samd10, Agbl3, Ltb, Ftsj1, Gm14416, Fbxo46, Nipal2, Dynlrb1, Mien1, Ppp2r1b, Eno1b, Bola2,
Ccdc162, Sprr2a2, Dusp8, Tapbp, Poln, Rpl28-ps2, Ap1m2, Rexo2, Epb41l4b, Zfp213, Exoc3l2, Hs3st1, Slc35f3, Ogfr, Gm5921, Zbtb12, Crppa, GM10434, Csad, Ift70a2, Leng9, Gm10689, Gm2606, Gm6641, BC064078,
Nup210l, Large2, Tlcd1, Irgm1, Ubd, Iigp1, Ell2, Trbc2, GM20671, Cxcl9, Dnai7, Ghdc, Dnai4, Rps18-ps1, Gm8520, Cxcl10, Etv6, Tafa5, Camk2n2, Sprr2a1, Amhr2, Nupr2, Chil4, Snx8, Mospd3,
Cadm1, Elmod2, Oasl2, Mapk8ip1, Opn3, Stac, B4galt6, Has2, Gm11824, Ecel1, Cd81, Psmb8, Rbp1, Nol12, AW011738, B930094E09Rik, Pycr3, Fbn2, Fndc4, Oas3, Prlr, Oxtr, Mttp, Mettl16, Aldoc,
Lxn, Rps15a-ps4, Fau, Rpl9-ps7, Ppic, Zfp593os, B3gnt8, Gm3650, Kcnf1, Slc29a2, Jph3, Clec7a, Imp3, Gcat, Nudt16l1, Cx3cl1, Hcn2, Cops7a, Ccdc177, Bola1, Dctpp1, Tlnrd1, Ergic3, Snx22, Taf6l,
Samd1, Ltbp2, Rps12-ps9, Igtp, Rpl19-ps11, Cass4, Amd2, Gm10039, Rpl27, Slfn10, Mtrfr, Lipt2, Xlr3a, Lap3, Gbp2, Aamp, Gm15596, Aven, Sfrp1, Tnnt1, Msh3, Chadl, Casp6, Crlf2, Gm13167,
Skint3, Prdm11, Psmb10, AC245272.1, Trim21, Gm7666, Msantd1, Aig1, Ccrl2, Sprr2a3, N4bp2, Stat1, Tmem238, Trex1, Dhrsx, Rtn4r, Cxcl14, Adamts17, Slc25a35, Acot8, Ung, Ormdl2, Fam20c, H2ac25, Clpp,
Tstd1, Spx, Atn1, Ints8, Dio3, Ccl7, Parp10, Tmem151a, Raver2, B3gnt6, Il19, Gm10709, Slc25a1, Megf10, Smtnl2, Prdm6, Svopl, Ankrd55, Snrpd2, Csgalnact1, Fbn1, Patj, Cryba2, Alms1-ps1, Rpl30-ps9,
Stat2, Dhrs13, Eif2ak2, Atp6v1f, Pnma6e, Ubl5, Il1f10, Mif4gd, Nudt10, Alox15, Tsen34, Usp21, Tada3, Rps28, Bad, Sphk2, Thap2, Bpnt1, Mov10, Cdc42ep5, Parp12, Tapbpl, Ncbp2, Dtd1, Dcakd,
Ccdc166, Alg12, Akt1s1, Slc15a2, Rpl11, Dtx3l, Magohb, Tle1, Gtf2ird2, Tomm6, Zfp968, Rab5if, Rnf135, Abcc10, Rbks, Cd300c2, Tspoap1, Adar, Ccl5, Catsper4, Gm13436, Parp9, Rpl21-ps10, Irf2bp1, Ifi44
